Organism: Homo sapiens
Source: Harmonizome dataset Tahoe Therapeutics Tahoe 100M Perturbation Atlas
Set type: drug perturbation
Association: gene-drug perturbation associations by differential expression of gene following drug perturbation
Measurement: gene expression by RNA-seq

Increased expression (100):
HSP90AA1, TOP2A, TXNRD1, HSP90AB1, TPM3, NPM1, FGB, NAMPT, CENPF, RTN4, YBX1, TFPI2, WDR43, EEF1A1, USP3, YBX3, SEMA3C, PABPC1, ANLN, PRKDC, ZNF292, BIRC2, CCT5, HSPD1, FXR1,
TPX2, ECT2, FAM168A, RPL4, RFWD3, RAD21, JAK1, DLGAP5, MIS18BP1, PSMD14, BIRC3, NUP58, MKI67, ETS1, WBP11, RRM2, CALM2, SYNCRIP, PPP3CA, MTHFD2, TFG, ANKRD28, ADGRG6, PDIA6, HSPA8,
DHX15, RPL3, KIF23, CHN1, HNRNPA2B1, EPB41L2, OLA1, RNF145, PPME1, XPO1, AP2B1, SIN3A, NUSAP1, QKI, RHEB, HNRNPA1, PPP2R2A, MATR3, ERRFI1, DNMT1, CLU, CRY1, CAPZA2, RPL7, GPAT3,
PSMA3, HBS1L, CAMTA1, YWHAQ, TMEM123, NCEH1, OSBPL9, RPS7, SPTBN1, PNN, ARHGEF12, ARL5B, CMC2, HSPA4, PAWR, SPAG5, FBL, ATAD2, LAPTM4A, ADAM9, KPNA1, SLC2A3, ACSL3, CYRIB, NUP153

Decreased expression (100):
MT2A ROBO2 PITPNC1 GAPDH THSD4 ERO1A TMSB10 PDE4D DOCK4 IGFBP3 SAMD4A IGF2 CMIP ACTG1 FNDC3B VIM PYGL SHANK2 SVIL FMNL2 BASP1 EGFR IER3 SMOC1 DOCK5
OSMR HLA-B FLNB TPT1 ARHGAP26 UBASH3B P4HB EIF1 PLOD2 MAML3 HSPA5 USP34 TRIO TBC1D8 KYNU S100A6 SIPA1L1 RBM39 EXT1 GLG1 AGAP1 MTHFD1L NFAT5 LPP COPA
GBE1 KCNMA1 NDRG1 RAB7A ARIH1 VPS13B DHRSX ACTN1 BICC1 LDHA SERPINE2 CAVIN1 POTEF HERC4 MYO1E NF1 CUX1 STC1 HLA-A CFLAR ZSWIM6 MYOF PHLDB2 ABL2 PTPRM
EHBP1 EGR1 ANKRD11 ZBTB20 GLIS3 VCL IMMP2L NEBL MORF4L2 DST EIF4G3 PARD3 BIRC6 NUMB ARHGEF28 HIVEP2 ATXN1 PTPRJ ELL2 USP36 FTL ITCH CDK13 PDLIM5 GNAS

Gene set: Thymopentin_NCI-H2030
Thymopentin perturbation in NCI-H2030 cell line (Tahoe Therapeutics)
